Organism: Mus musculus
Source: KnockTF
Method: differential expression after knockdown or knockout of a transcription factor or cofactor; direction is not given

Most changed genes, in the source's order (200):
Ager Tekt1 Morn5 Myl4 1600029I14Rik Rsph1 Lrrc23 Kcnrg Spmip6 Dynlrb2 Ttc29 Serpinb12 Mdh1b Hdc Acot1 Dmkn Ccna1 Ttll11 Nme5 BC051019 Liat1 Sec14l3 Tppp3 Dmbt1 Tsnaxip1
Ccdc80 Lrg1 Scgb3a1 Dnajb13 5031425E22Rik Hey1 Zmynd10 Scnn1b Bcas1 Clxn Ampd1 Rasl11b Pacrg Agrp Lrrc51 Cfap263 6820408C15Rik Spag8 Klhdc9 Cryab Lyz2 Scgb1a1 Akap14 Morn3 Serpina9
2610028H24Rik Ppil6 Ecm1 Dnai7 Mns1 Armc3 Ribc1 Ybx3 Scnn1g Lrrc34 Sprr1a Lamb3 1700088E04Rik Diras2 Ccdc3 Tmem107 Reg3g Nudt11 Ivl Sertad4b Sparc Arhgdig Col4a3 Acaa1b Emp2
1700003E16Rik Tgm1 Cav1 1700024G13Rik Zmynd12 Capsl Slc5a9 Slc25a18 Krt24 Drc2 Trf Mmp11 Mlf1 Fgl1 Igfbp2 Dnali1 Elof1 Cfap90 Psmc3ip Cldn6 Lrrc46 Aldh1a1 Id1 Esam Wfdc3
Ak7 Vpreb3 Matcap2 Rangrf Lamc1 Col4a5 Lama5 Gng13 Foxn4 Fbxo36 Errfi1 Rab38 Timp4 Spon2 Lama3 Dydc2 Hp Sh3tc2 Frmd6 Cish Tmem158 Htra1 Acot7 Amigo2 Lrrc18
Cimip5 Chchd6 Gp2 Dag1 Smim48 Lyz1 Spag6 Tinagl1 9130230L23Rik Wnt10a Prr18 Rec8 Flrt3 Mycbpap Cdkn2a Agrn Cckbr Mcam Napepld Cetn4 Bbs5 Tuba1a Orm1 Zfp474 Gprc5a
Acox2 St3gal6 Rassf5 2610203C22Rik Tgfb3 Cep78 Nicol1 Ift172 Gdpd1 Cib3 Akr1c19 Nfatc4 Krt7 Cfap96 Slco2a1 Dpy30 Spef1 Ccdc78 Elmod1 Tinag Hes6 Sfrp1 B9d1 Nphp4 Scara3
Nudc 1700020N18Rik Col4a4 Slc2a3 Phlda1 Ppfia3 Nek5 Sncg Aldh1a7 Ruvbl1 Lrrc36 Dnaaf19 B9d2 Ppp1r14d Clic6 Itgb6 Iqcg Cxcl17 Styxl1 Lgals1 Ctsc Ddo Cldn4 Cpe Syt5

Perturbed factor: Myb (DataSet_11_085)
